Gene set: CPC012 MCF7 6H-BRD-K32896438-10.0
Species: Homo sapiens
Database: Enrichr library LINCS L1000 Chem Pert
Set type: genes differentially expressed after treatment with a drug or compound
Resource: https://clue.io/

Up-regulated or higher (35):
- BCKDK (branched chain keto acid dehydrogenase kinase)
- C11orf71 (chromosome 11 open reading frame 71)
- C2CD5 (C2 calcium dependent domain containing 5)
- CACNG4 (calcium voltage-gated channel auxiliary subunit gamma 4)
- CACNG5 (calcium voltage-gated channel auxiliary subunit gamma 5)
- CCND2 (cyclin D2)
- CEP104 (centrosomal protein 104)
- CLCNKB (chloride voltage-gated channel Kb)
- CLEC7A (C-type lectin domain containing 7A)
- DYSF (dysferlin)
- ECD (ecdysoneless cell cycle regulator)
- EDNRB (endothelin receptor type B)
- ELF5 (E74 like ETS transcription factor 5)
- FBXL12 (F-box and leucine rich repeat protein 12)
- GLP2R (glucagon like peptide 2 receptor)
- GPR22 (G protein-coupled receptor 22)
- GRM5 (glutamate metabotropic receptor 5)
- GYG2 (glycogenin 2)
- H2BC4 (H2B clustered histone 4)
- MELK (maternal embryonic leucine zipper kinase)
- POLR1HASP (POLR1H antisense, pseudogene)
- PRCP (prolylcarboxypeptidase)
- RAD50 (RAD50 double strand break repair protein)
- SESN1 (sestrin 1)
- SMNDC1 (survival motor neuron domain containing 1)
- TAF1A (TATA-box binding protein associated factor, RNA polymerase I subunit A)
- TRIM13 (tripartite motif containing 13)
- ZNF586 (zinc finger protein 586)
- ZNF839 (zinc finger protein 839)
- ZNF84 (zinc finger protein 84)
- ZNF93 (zinc finger protein 93)
- ZNHIT1 (zinc finger HIT-type containing 1)
- ZNRF4 (zinc and ring finger 4)
- ZP2 (zona pellucida glycoprotein 2)
- ZRSR2 (zinc finger CCCH-type, RNA binding motif and serine/arginine rich 2)

Down-regulated or lower (16):
ATP2B2, CD7, COPS7B, IFT74, KLF3-AS1, MPP3, NPRL3, NR4A2, NRSN2, NRTN, PLXNB2, PRDM2, PRDM4, PTMA, TBX10, YWHAE
